Gene set: Neomycin-56 mg/kg in Corn Oil-Rat-Liver-3d
Species: Rattus norvegicus
Database: Enrichr library DrugMatrix
Set type: genes differentially expressed in rat or human cells and tissues after a compound
Resource: https://ntp.niehs.nih.gov/drugmatrix/

Up-regulated or higher (291):
Akr1c3, Golga7, Akr1d1, Ndufb11, Cyp2c22, Npm1, Tfrc, Prph, Mbl1, Bet1, Isca2, Selenof, Parl, Maob, Scp2, Echs1, Acaa2, Manba, Depp1, Babam2, Fgb, Timm13, Hprt1, Grpel1, Tmem50a,
Ephx1, Mrpl16, Higd2a, SULT1C1, Akr1a1, Tat, Slc25a3, Akr7a3, Pck1, Pfkfb1, Ugt2b15, Ldhal1, Hsd3b7, Serp1, Slc66a2, Csrp1, Gc, Itih3, Kat2b, Map2k5, Gprc5c, Bckdhb, Gsta2, Tuba1b, Ypel3,
Tprg1l, Psma6, Hadh, Sparc, Vrk3, Ndufa5, Mrpl17, Prdx1, Sult1a1, Ccdc47, Crem, Lcat, Got2, Acadm, Mpst, Ubqln1, Pole4, Serpina3m, Cpt1a, Cdo1, Rnls, C18h18orf32, C4bpa, Lrp11, Tor1a,
Stbd1, Hspb8, Tbca, Trir, G0s2, Ppp1cc, Mcee, Aadac, Serpina3c, Slc22a7, Cdh17, Srsf5, Sephs1, Hsd17b12, Tmbim6, Abhd14b, Hacl1, Baat, Dhtkd1, Stac3, Yipf1, Timm21, Fkbp11, Spp2, Dcxr,
Plg, Cib2, Khk, Slc2a2, Serf2, Uso1, Psmc1, Farsb, Eif2s1, Lypla1, Cyp3a18, Tram1, Kansl1l, Pemt, Actl6a, Sar1b, Rab11a, Olr59, Ldhd, Alb, Pmvk, Cd14, Cops9, Mrpl41, Selenop,
Cth, Gars1, Sult1e1, Cycs, Ccs, Tacr1, C17h6orf62-ps1, Rida, Cela1, Tmt1a, Copb2, Lrp1, Mgst1, A2m, Bzw1, Cpb2, Serpina3n, Slc10a1, Nipsnap1, Gamt, Tst, Prdx4, Hikeshi, LOC302085, Glyatl2,
Cldn3, Stmp1, Asic3, Pnrc1, Atp5mc3, Acp3, Cyp2c11, Tsku, Lamp1, Sod2, Ctsc, Gstm1, Ddc, Tmem14c, Slc25a33, Txndc15, Cyb5a, Dram2, Cxcl9, Inmt, Ywhah, Rpl39, Hao2, Cyp2a2, Mrps25,
Fxyd2, Adi1, Fabp7, Kynu, Tspan12, Fmo1, Tmem176a, Cisd1, Fahd2a, Insig2, Cbr4, Uox, Erp29, Nedd8, Spcs3, Creld2, HSD3B, Adss2, Rarres2, Mal2, Bsg, Sigmar1, Sec22b, Ldha, Vps29,
Rdh16, Ndufb8, Cyp3a23-3a1, Slc19a2, Atp1b1, Pdia4, Gpx3, Enpp2, Pah, Ugdh, Ces1c, Pnp, Mpc1, Ttn, Adora1, Rraga, Fahd1, Ubl4a, Micos10, Mif, Cmbl, Acadvl, Cmpk1, Tmem97, Lamtor1,
Rpl6, Cd302, Prkd3, Ppa1, Csad, Tmed2, Msmo1, Nnt, Rps10, Gnmt, Apoa1, C13h1orf115, Adra2b, Psmb7, Slc37a4, Fcna, Pkig, Sec11a, Hp, Pgrmc1, Ddx1, Cpq, Hoga1, Slc22a1, Pold4,
Orm1, Gclm, Gdi2, P4hb, Adhfe1, Eif5, Tyrobp, Proc, Rdh10, Ces1e, Agxt2, Fbxw5, Dio1, Mrpl15, Msrb1, Psmb3, Tmem256, Txnip, Dnase1l3, Timm23, Htra1, Sdf2l1, Amacr, Mrps16, Vtn,
Acad8, Smim14, Pbld1, Crym, Rpl23, Tsc22d1, Shmt2, Bcas2, Trappc6a, Atp5mc1, Psma1, Tmem205, Nrep, Gstt3, Slc16a1, Bkgd

Down-regulated or lower (309):
Abcc2 Abhd2 Abi1 Acaa1b Acadl Acads Acly Acox1 Acsl1 Acss2 Adh1c Adora3 Adtrp Ahcy Akap17a Akr1c14 Alcam Ang Ankrd13c Apcs Apoa2 Apoa5 Apoc1 Apoe Arhgef3
As3mt Asgr1 Aspg Atf3 Atg101 Atp2b1 Atp5f1a Atp5f1c Atp5mc2 Atp5mf Atp5pb Atp5po Atp6v1c1 Avpr1a Bag3 Banf1 Btf3 Btg2 C1qc C2 C3 C4bpb C9 Ca3 Calm2
Canx Carhsp1 Cavin3 Ccdc80 Ccl6 Cd36 Cd74 Cdc50a Cdc50b Cdh1 Cdip1 CES5 Cfap20 Cideb Clta Cnot8 Comt Cops4 Copz1 Cp Cpa1 Crat Crb3 Ctsl Cul3
Cxcl12 Cxxc5 Cyp1a2 Cyp2c6 Cyp2e1 Cyp51 Cyp7a1 Ddhd1 Ddx6 Dgat2 Dpp4 Dpys Dyrk2 Eci3 Eef1b2 Eef2 Ehhadh Ei24 Eif3h Emc3 Enpep Esd Etfb Ets2 F10
F5 Faap24 Fabp1 Fads1 Fads2 Fah Fbp1 Fcgrt Fetub Fgfr2 Fmo5 Fos Ftcd Fth1 Fzd5 G6pc1 Gabarap Gbe1 Gck Gdf15 Gk Glod4 Glod5 Glul Gne
Gnpnat1 Gsta3 Gusb Hal Hmga2 Hmgcs1 Hmgn1 Hnrnpm Hrg Hsd17b2 Hsd17b6 Hspa5 Hspa8 Hspe1 Ibsp Icam2 Id2 Ier2 Ifrd1 Igfbp2 Il33 Inhbe Inpp5b Irf2bpl Itih4
Jpt2 Jun Kctd6 Klf6 Klf9 Kmo Laptm4b Lhpp Lipc Lman1 LOC120101643 Lrp6 Ltap1 Macrod1 Man1a1 Med1 Mfsd2a Mgat3 Mlycd Mmp2 Mpnd Mrps12 Mrps35 Mrps5 Mtarc2
Mtdh Mtx2 Mxd4 Napa Ndufa3 Ndufb10 Ndufb7 Nfib Nlgn2 Nme1 Nme2 Notch2 Npc2 Nptxr Nr0b2 Nr1h4 Nsdhl Nsmaf Ntmt1 Nudt4 Nupr1 Oaf Onecut1 Os9 Osgin1
Pabir1 Pacc1 Papss2 Pdcd2 Pecr Pgam1 Pgap2 Pgap6 Pgcka1 Pgrmc2 Phb2 Pklr Plaat3 Plbd2 Plin3 Plpp3 Pon1 Pon2 Popdc2 Ppp1r3c Prelid1 Prlr Prodh2 Psma5 Psmb10
Psmb4 Psmd2 Pts Pxmp2 Pyroxd2 Rab5if Rbbp7 Rbis Rbp1 Reep6 Retsat RGD1561181 RGD1564906 RGD1565157 Rnase4 Rnaset2 Rnf130 Rpl10a Rpl12 Rpl29 Rpl32 Rps15 Rps17 Rps3a Rps6
Rps8 Rpsa Rrbp1 Rtcb Sat2 Secisbp2l Serpina10 Serpina11 Serping1 Sert1 Sgta Slc25a25 Slc25a30 Slco2b1 Smad5 Smpd1 Snrnp25 Snw1 Sod1 Son Sptbn1 Srd5a1 Srrm2 Srsf11 Stard10
Stat3 Sult2a1 Swi5 Sypl1 Tars1 Thnsl2 Tmem11 Tmem135 Tpcn1 Tpt1 Tsen34 Txn1 Ube2g2 Ubl3 UGT1A6 Unc5a Unc93b1 Uqcrh Urah Urod Use1 Vdac3 Vegfa Vkorc1 Wbp1l
Wbp2 Yars1 Ybx1 Zbtb7a Zfand6 Zfhx4 Zfp36 Zfp36l1 Zfp513
